Gene set: BRD-K05197617_-666_HT29_6.0_h_10.0_um
Species: Homo sapiens
Database: Harmonizome dataset LINCS L1000 CMAP Signatures of Differentially Expressed Genes for Small Molecules
Set type: small molecule perturbation
Association: gene-small molecule associations by differential expression of gene following small molecule perturbation
Measurement: gene expression by L1000 assay

Increased expression (28):
- 1060P11.3
- ASNS (asparagine synthetase (glutamine-hydrolyzing))
- ATF4 (activating transcription factor 4)
- CYB561 (cytochrome b561)
- DNAJB9 (DnaJ heat shock protein family (Hsp40) member B9)
- DNAJC10 (DnaJ heat shock protein family (Hsp40) member C10)
- FKBP11 (FKBP prolyl isomerase 11)
- GLRX (glutaredoxin)
- GULP1 (GULP PTB domain containing engulfment adaptor 1)
- GUSBP11 (GUSB pseudogene 11)
- HERPUD1 (homocysteine inducible ER protein with ubiquitin like domain 1)
- HMOX1 (heme oxygenase 1)
- HSP90B1 (heat shock protein 90 beta family member 1)
- HSPA13 (heat shock protein family A (Hsp70) member 13)
- HSPA5 (heat shock protein family A (Hsp70) member 5)
- IGKC (immunoglobulin kappa constant)
- LAMP5 (lysosome associated membrane protein 5)
- MTDH (metadherin)
- PNKP (polynucleotide kinase 3'-phosphatase)
- SDC2 (syndecan 2)
- SDF2L1 (stromal cell derived factor 2 like 1)
- SEC24D (SEC24 homolog D, COPII component)
- SEC61A1 (SEC61 translocon subunit alpha 1)
- SLC33A1 (solute carrier family 33 member 1)
- STC2 (stanniocalcin 2)
- TWF2 (twinfilin actin binding protein 2)
- UBE2J1 (ubiquitin conjugating enzyme E2 J1)
- XBP1 (X-box binding protein 1)

Decreased expression (28):
- RNF128 (ring finger protein 128)
- S100A8 (S100 calcium binding protein A8)
- GPX2 (glutathione peroxidase 2)
- PTGER4 (prostaglandin E receptor 4)
- WT1 (WT1 transcription factor)
- ADH1B (alcohol dehydrogenase 1B (class I), beta polypeptide)
- AK4 (adenylate kinase 4)
- PTHLH (parathyroid hormone like hormone)
- GLUL (glutamate-ammonia ligase)
- FERMT1 (FERM domain containing kindlin 1)
- TRIB2 (tribbles pseudokinase 2)
- SIK1 (salt inducible kinase 1)
- SOX9 (SRY-box transcription factor 9)
- ARID5B (AT-rich interaction domain 5B)
- CYP51A1 (cytochrome P450 family 51 subfamily A member 1)
- PPT1 (palmitoyl-protein thioesterase 1)
- ADGRG6 (adhesion G protein-coupled receptor G6)
- SLC12A2 (solute carrier family 12 member 2)
- CD44 (CD44 molecule (IN blood group))
- STK26 (serine/threonine kinase 26)
- CHEK1 (checkpoint kinase 1)
- CASP1 (caspase 1)
- S100A7 (S100 calcium binding protein A7)
- S100A9 (S100 calcium binding protein A9)
- AREG (amphiregulin)
- CXADR (CXADR cell adhesion molecule)
- MACF1 (microtubule actin crosslinking factor 1)
- FGFR3 (fibroblast growth factor receptor 3)
